Organism: Homo sapiens
Source: Enrichr library HDSigDB Human 2021
Set type: gene signatures collected for Huntington's disease research
Resource: https://www.hdinhd.org/

Genes (142):
- NPR3 (natriuretic peptide receptor 3)
- KIF2C (kinesin family member 2C)
- HOXB2 (homeobox B2)
- HS3ST3B1 (heparan sulfate-glucosamine 3-sulfotransferase 3B1)
- LEAP2 (liver enriched antimicrobial peptide 2)
- LTA (lymphotoxin alpha)
- GLI2 (GLI family zinc finger 2)
- HOXA9 (homeobox A9)
- GYS2 (glycogen synthase 2)
- CCNA2 (cyclin A2)
- BARX1 (BARX homeobox 1)
- EDN1 (endothelin 1)
- PDE6A (phosphodiesterase 6A)
- TNFRSF11B (TNF receptor superfamily member 11b)
- CILP (cartilage intermediate layer protein)
- UCP3 (uncoupling protein 3)
- EGFR (epidermal growth factor receptor)
- GPR4 (G protein-coupled receptor 4)
- SLC7A2 (solute carrier family 7 member 2)
- TLX1 (T cell leukemia homeobox 1)
- GSX1 (GS homeobox 1)
- OR5AK2 (olfactory receptor family 5 subfamily AK member 2)
- STK17B (serine/threonine kinase 17b)
- ZNF831 (zinc finger protein 831)
- FAM181A (family with sequence similarity 181 member A)
- OSR2 (odd-skipped related transciption factor 2)
- FAM181B (family with sequence similarity 181 member B)
- PALLD (palladin, cytoskeletal associated protein)
- KCNE4 (potassium voltage-gated channel subfamily E regulatory subunit 4)
- BAG3 (BAG cochaperone 3)
- MSX1 (msh homeobox 1)
- SLC11A1 (solute carrier family 11 member 1)
- RESP18 (regulated endocrine specific protein 18)
- TUBB1 (tubulin beta 1 class VI)
- CP (ceruloplasmin)
- PITX2 (paired like homeodomain 2)
- HOXD8 (homeobox D8)
- VAX2 (ventral anterior homeobox 2)
- CHRNA10 (cholinergic receptor nicotinic alpha 10 subunit)
- PDK4 (pyruvate dehydrogenase kinase 4)
- HOXB5 (homeobox B5)
- ULBP2 (UL16 binding protein 2)
- SLC7A9 (solute carrier family 7 member 9)
- RAET1G (retinoic acid early transcript 1G)
- HOXB6 (homeobox B6)
- S100A7P3 (S100 calcium binding protein A7 pseudogene 3)
- DEPP1 (DEPP autophagy regulator 1)
- PTGDR2 (prostaglandin D2 receptor 2)
- HAND1 (heart and neural crest derivatives expressed 1)
- OR5AK3P (olfactory receptor family 5 subfamily AK member 3 pseudogene)
- SP8 (Sp8 transcription factor)
- PAX2 (paired box 2)
- POU4F1 (POU class 4 homeobox 1)
- CLEC4E (C-type lectin domain family 4 member E)
- ULBP1 (UL16 binding protein 1)
- CXCL5 (C-X-C motif chemokine ligand 5)
- ZRSR2P1 (ZRSR2 pseudogene 1)
- PARD3 (par-3 family cell polarity regulator)
- ZBTB8B (zinc finger and BTB domain containing 8B)
- F2 (coagulation factor II, thrombin)
- S100A7A (S100 calcium binding protein A7A)
- TFAP2B (transcription factor AP-2 beta)
- LHX1 (LIM homeobox 1)
- RBM44 (RNA binding motif protein 44)
- FKBP5 (FKBP prolyl isomerase 5)
- LHX5 (LIM homeobox 5)
- TMPRSS5 (transmembrane serine protease 5)
- FOXJ1 (forkhead box J1)
- CEACAM19 (CEA cell adhesion molecule 19)
- CALML4 (calmodulin like 4)
- TUBB6 (tubulin beta 6 class V)
- DDIT4 (DNA damage inducible transcript 4)
- ACTRT2 (actin related protein T2)
- PLIN1 (perilipin 1)
- PLA2G4E (phospholipase A2 group IVE)
- KLF15 (KLF transcription factor 15)
- LSMEM1 (leucine rich single-pass membrane protein 1)
- MS4A6A (membrane spanning 4-domains A6A)
- CLEC5A (C-type lectin domain containing 5A)
- GNRH1 (gonadotropin releasing hormone 1)
- CXCL6 (C-X-C motif chemokine ligand 6)
- HIF3A (hypoxia inducible factor 3 subunit alpha)
- SHOX2 (SHOX homeobox 2)
- HOXA4 (homeobox A4)
- MKNK2 (MAPK interacting serine/threonine kinase 2)
- MS4A6E (membrane spanning 4-domains A6E)
- ABCA1 (ATP binding cassette subfamily A member 1)
- RAET1L (retinoic acid early transcript 1L)
- HSD11B2 (hydroxysteroid 11-beta dehydrogenase 2)
- ZNRF3 (zinc and ring finger 3)
- LRG1 (leucine rich alpha-2-glycoprotein 1)
- SELL (selectin L)
- MT1X (metallothionein 1X)
- FOXD1 (forkhead box D1)
- PAX1 (paired box 1)
- ZNF663P (zinc finger protein 663, pseudogene)
- FCGR1A (Fc gamma receptor Ia)
- HOXB13 (homeobox B13)
- ATOH8 (atonal bHLH transcription factor 8)
- EN1 (engrailed homeobox 1)
- OSMR (oncostatin M receptor)
- FCGR1BP (Fc gamma receptor Ib, pseudogene)
- MARCHF3 (membrane associated ring-CH-type finger 3)
- CD14 (CD14 molecule)
- CEBPB (CCAAT enhancer binding protein beta)
- DIO3 (iodothyronine deiodinase 3)
- ITGB4 (integrin subunit beta 4)
- GFAP (glial fibrillary acidic protein)
- FAM110D (family with sequence similarity 110 member D)
- MT2A (metallothionein 2A)
- BCL2 (BCL2 apoptosis regulator)
- HOTTIP (HOXA distal transcript antisense RNA)
- GATA4 (GATA binding protein 4)
- ZRSR2 (zinc finger CCCH-type, RNA binding motif and serine/arginine rich 2)
- S100A7 (S100 calcium binding protein A7)
- ADAMTS2 (ADAM metallopeptidase with thrombospondin type 1 motif 2)
- OTOS (otospiralin)
- GLI1 (GLI family zinc finger 1)
- SLC10A1 (solute carrier family 10 member 1)
- PLOD2 (procollagen-lysine,2-oxoglutarate 5-dioxygenase 2)
- TMEM238L (transmembrane protein 238 like)
- LMX1B (LIM homeobox transcription factor 1 beta)
- HOXC11 (homeobox C11)
- P2RY14 (purinergic receptor P2Y14)
- NEUROD1 (neuronal differentiation 1)
- CDA (cytidine deaminase)
- SCNN1G (sodium channel epithelial 1 subunit gamma)
- PKD1L1 (polycystin 1 like 1, transient receptor potential channel interacting)
- CEBPD (CCAAT enhancer binding protein delta)
- GABRE (gamma-aminobutyric acid type A receptor subunit epsilon)
- HOXC13 (homeobox C13)
- PRG4 (proteoglycan 4)
- ENTPD2 (ectonucleoside triphosphate diphosphohydrolase 2)
- BCL6 (BCL6 transcription repressor)
- UHRF1 (ubiquitin like with PHD and ring finger domains 1)
- TOB2 (transducer of ERBB2, 2)
- ULBP3 (UL16 binding protein 3)
- CUZD1 (CUB and zona pellucida like domains 1)
- HOXD13 (homeobox D13)
- RAET1E (retinoic acid early transcript 1E)
- CD177 (CD177 molecule)
- SGK1 (serum/glucocorticoid regulated kinase 1)

Gene list: Up-regulated Genes In HD Vs Control GSE79666
Study: GSE79666
